Organism: Homo sapiens
Source: Enrichr library LINCS L1000 Chem Pert
Set type: genes differentially expressed after treatment with a drug or compound
Resource: https://clue.io/

Up-regulated or higher (22):
ALPL, IGFBP1, MAN2B1, CAPN10, CA4, KIF5C, HDAC6, ERVMER34-1, FMO2, HAVCR1, AKR1A1, DKK3, DPY19L2P2, WWC2, CASP6, ADCYAP1, DTNA, OR10J1, HNRNPM, KCNK1, ASS1, CTNNA1

Down-regulated or lower (13):
- ADM (adrenomedullin)
- CDKN2A (cyclin dependent kinase inhibitor 2A)
- REEP4 (receptor accessory protein 4)
- ADRA2A (adrenoceptor alpha 2A)
- LIMCH1 (LIM and calponin homology domains 1)
- FBXO11 (F-box protein 11)
- STK38 (serine/threonine kinase 38)
- CLPP (caseinolytic mitochondrial matrix peptidase proteolytic subunit)
- SOX11 (SRY-box transcription factor 11)
- COL4A3 (collagen type IV alpha 3 chain)
- SMNDC1 (survival motor neuron domain containing 1)
- AARSD1 (alanyl-tRNA synthetase domain containing 1)
- CDC42EP4 (CDC42 effector protein 4)

Gene list: CPC009 VCAP 6H-BRD-K38625260-10.0
